# LJP007 MCF7 24H-tivantinib-0.12

Organism: Homo sapiens
Source: Enrichr library LINCS L1000 Chem Pert
Set type: genes differentially expressed after treatment with a drug or compound
Resource: https://clue.io/

Up-regulated or higher (71):
H2BC21, NPTX2, MT1HL1, CCL5, RRAS2, OBSL1, CAV2, CCN2, ARHGAP29, RND3, GLIPR1, SPRED2, HSPB8, CXCL13, ENC1, H1-2, TIMP1, ANXA4, RARRES1, MIR22HG, MT1G, IL7R, ARG2, CLPX, MT1F,
FNBP1, MTCL1, FADS1, AXL, IFI6, RAB13, BLNK, H2BC12, MT1H, TIGAR, PHLDA2, S100A7, POLR1D, NPY1R, TMEM45A, PLK2, ITGAV, BST2, BEX1, APOD, DDIT4, VTCN1, CD24, ABCC3, FOSL1,
PRR7, ABCG1, MT1X, ASS1, SLC3A1, CDKN1A, PDZK1IP1, NT5E, FILIP1L, H2AC6, CFTR, H2BC12L, CHGB, LDLR, STEAP3, NUP93, CCN1, ALDH1A3, GDF15, CRYBG1, RPS27L

Down-regulated or lower (59):
- ADCY2 (adenylate cyclase 2)
- ADH5 (alcohol dehydrogenase 5 (class III), chi polypeptide)
- ALDH3A1 (aldehyde dehydrogenase 3 family member A1)
- ANG (angiogenin)
- ANK3 (ankyrin 3)
- ARPP19 (cAMP regulated phosphoprotein 19)
- B4GALT5 (beta-1,4-galactosyltransferase 5)
- BACE2 (beta-secretase 2)
- CCNF (cyclin F)
- CDCA4 (cell division cycle associated 4)
- CDK1 (cyclin dependent kinase 1)
- CELF2 (CUGBP Elav-like family member 2)
- CHEK2 (checkpoint kinase 2)
- COPS7A (COP9 signalosome subunit 7A)
- CPS1 (carbamoyl-phosphate synthase 1)
- CSTA (cystatin A)
- DAZAP2 (DAZ associated protein 2)
- DCK (deoxycytidine kinase)
- DTL (denticleless E3 ubiquitin protein ligase adapter)
- EFHD1 (EF-hand domain family member D1)
- ELAVL1 (ELAV like RNA binding protein 1)
- ENO1 (enolase 1)
- ENPP2 (ectonucleotide pyrophosphatase/phosphodiesterase 2)
- FABP5 (fatty acid binding protein 5)
- FGB (fibrinogen beta chain)
- FGG (fibrinogen gamma chain)
- FMO5 (flavin containing dimethylaniline monoxygenase 5)
- GALNT3 (polypeptide N-acetylgalactosaminyltransferase 3)
- GATA3 (GATA binding protein 3)
- GLUL (glutamate-ammonia ligase)
- HPGD (15-hydroxyprostaglandin dehydrogenase)
- IFITM1 (interferon induced transmembrane protein 1)
- IGL (immunoglobulin lambda locus)
- MARCKSL1 (MARCKS like 1)
- MBP (myelin basic protein)
- MFAP2 (microfibril associated protein 2)
- MYBPC1 (myosin binding protein C1)
- NR1H2 (nuclear receptor subfamily 1 group H member 2)
- PDLIM1 (PDZ and LIM domain 1)
- PLP1 (proteolipid protein 1)
- PON3 (paraoxonase 3)
- PYROXD1 (pyridine nucleotide-disulphide oxidoreductase domain 1)
- RNASE4 (ribonuclease A family member 4)
- SERPINA1 (serpin family A member 1)
- SLC39A8 (solute carrier family 39 member 8)
- SMAD1 (SMAD family member 1)
- SPINK1 (serine peptidase inhibitor Kazal type 1)
- TF (transferrin)
- TFF1 (trefoil factor 1)
- TMED2 (transmembrane p24 trafficking protein 2)
- TMEM243 (transmembrane protein 243)
- TMPO (thymopoietin)
- TOP2A (DNA topoisomerase II alpha)
- TXNIP (thioredoxin interacting protein)
- UBE2C (ubiquitin conjugating enzyme E2 C)
- UGT2B28 (UDP glucuronosyltransferase family 2 member B28)
- VGLL4 (vestigial like family member 4)
- YKT6 (YKT6 vesicular SNARE protein)
- ZWINT (ZW10 interacting kinetochore protein)
